Organism: Homo sapiens
Source: Harmonizome dataset LINCS L1000 CMAP Signatures of Differentially Expressed Genes for Small Molecules
Set type: small molecule perturbation
Association: gene-small molecule associations by differential expression of gene following small molecule perturbation
Measurement: gene expression by L1000 assay

Increased expression (51):
1060P11.3, ABLIM1, ACKR3, AKR1C1, AKR1C2, AKR1C3, AZGP1, BAG3, BEX4, CCNG2, CDKN1C, CHST15, CLU, CNPY3, COBL, COL2A1, CYP1B1, DENND1B, DIPK1A, DLK1, FGFR1, FTH1, HMOX1, HSPA1A, HSPA6,
HTATIP2, IFI6, IGL, IGLL1, JCHAIN, JUN, MAP7, MGMT, MMP11, MYC, NUPR1, P2RX5, PAX5, PLIN2, PLPP3, PROM1, RGCC, RGS10, SCUBE2, SERPINI1, SERTAD2, SLC7A11, STC2, TXNRD1, VGLL4,
XPNPEP1

Decreased expression (28):
AP1S2, ARHGDIB, ASCL1, BCLAF1, CAST, CCNA2, CD320, CEACAM6, CTSH, CXADR, CXCL9, DLGAP5, DPYSL3, EIF4G1, GPX2, HLA-DQA1, IGF1, IL1B, ITGA3, LIPG, MARCKSL1, MLEC, NFKBIA, NR2F2, S100A10,
SCNN1A, TAGLN2, TGM2

Gene set: BRD-A06929388_-666_PC3_6.0_h_10.0_um
